Set: CPC006 MCF7 6H-pnu 74654-80.0
Species: Homo sapiens
Database: Enrichr library LINCS L1000 Chem Pert
Set type: genes differentially expressed after treatment with a drug or compound
Resource: https://clue.io/

Up-regulated or higher (65):
ADGRL4, ADH5, ADRA2A, ALMS1, AP3S2, APEH, ARID5B, ASRGL1, BHLHE40, C11orf71, C2CD5, CACNG4, CACNG5, CALCRL, CAST, CBLL1, CCDC59, CCL25, CCL5, CCND2, CD209, CD44, CDH3, CHRNG, COL8A2,
COLQ, CRBN, CREB1, CREM, CYP2W1, DBP, DHX38, DNAH9, ECD, EHD3, EI24, EIF1AX, EIF3A, FBXL12, FERRY3, FRS2, FUS, GPR22, GRID2, GRM8, HEMK1, HNF4G, HOMER2, HSD17B11, IFNGR1,
JUN, NPHP4, POU5F1P4, PRCP, PROS1, PTK2B, RHO, SLC27A3, SMNDC1, SORBS3, TANK, TCERG1, TLCD3A, TRIM13, VAPB

Down-regulated or lower (39):
- RFPL2 (ret finger protein like 2)
- INF2 (inverted formin 2)
- PGAP3 (post-GPI attachment to proteins phospholipase 3)
- ATP8B2 (ATPase phospholipid transporting 8B2)
- SLC29A1 (solute carrier family 29 member 1 (Augustine blood group))
- ASGR1 (asialoglycoprotein receptor 1)
- RFX1 (regulatory factor X1)
- LHX2 (LIM homeobox 2)
- EED (embryonic ectoderm development)
- ANO10 (anoctamin 10)
- RNMT (RNA guanine-7 methyltransferase)
- NAXD (NAD(P)HX dehydratase)
- BCL6 (BCL6 transcription repressor)
- ARHGAP28 (Rho GTPase activating protein 28)
- ATP6V0A2 (ATPase H+ transporting V0 subunit a2)
- NOTCH1 (notch receptor 1)
- DPY19L2P2 (DPY19L2 pseudogene 2)
- HEBP1 (heme binding protein 1)
- SRC (SRC proto-oncogene, non-receptor tyrosine kinase)
- CA12 (carbonic anhydrase 12)
- APOOL (apolipoprotein O like)
- COPS8 (COP9 signalosome subunit 8)
- TUBB6 (tubulin beta 6 class V)
- ESRP2 (epithelial splicing regulatory protein 2)
- CEP85 (centrosomal protein 85)
- CLEC1B (C-type lectin domain family 1 member B)
- DDB2 (damage specific DNA binding protein 2)
- KLHL21 (kelch like family member 21)
- ALDH9A1 (aldehyde dehydrogenase 9 family member A1)
- DNAJC1 (DnaJ heat shock protein family (Hsp40) member C1)
- ACRV1 (acrosomal vesicle protein 1)
- SPINK2 (serine peptidase inhibitor Kazal type 2)
- DTNB (dystrobrevin beta)
- DNAJC9 (DnaJ heat shock protein family (Hsp40) member C9)
- NQO2 (N-ribosyldihydronicotinamide:quinone dehydrogenase 2)
- ANK2 (ankyrin 2)
- APOE (apolipoprotein E)
- CEP97 (centrosomal protein 97)
- ALDOA (aldolase, fructose-bisphosphate A)
